Organism: Homo sapiens
Source: Enrichr library LINCS L1000 Chem Pert
Set type: genes differentially expressed after treatment with a drug or compound
Resource: https://clue.io/

Up-regulated or higher (30):
AMPH ANKRD10 APPBP2 ASAP3 ATF7IP ATXN7L1 BHLHE40 CASP1 CD7 CDH2 CRY2 EBP ERG28 ETF1 GRIN1 HADHB HBS1L HSPH1 IDH1 IFT81 MAPKAPK5-AS1 MELK MNAT1 NPRL3 NRXN2
PKLR PPP1R17 RETREG2 SBSPON STK10

Down-regulated or lower (16):
- PLEKHH3 (pleckstrin homology, MyTH4 and FERM domain containing H3)
- ABR (ABR activator of RhoGEF and GTPase)
- HAVCR1 (hepatitis A virus cellular receptor 1)
- WDR83OS (WD repeat domain 83 opposite strand)
- ATP6V0A1 (ATPase H+ transporting V0 subunit a1)
- CCDC86 (coiled-coil domain containing 86)
- DSG2 (desmoglein 2)
- AKR1A1 (aldo-keto reductase family 1 member A1)
- ACSF2 (acyl-CoA synthetase family member 2)
- SPICE1 (spindle and centriole associated protein 1)
- EZH2 (enhancer of zeste 2 polycomb repressive complex 2 subunit)
- BMP7 (bone morphogenetic protein 7)
- SIGLEC8 (sialic acid binding Ig like lectin 8)
- CCKBR (cholecystokinin B receptor)
- DTNA (dystrobrevin alpha)
- PAGR1 (PAXIP1 associated glutamate rich protein 1)

Gene list: CPC008 A375 6H-mls-0435542.0001-10.0
